ACMSD
Homo sapiens, Harmonizome dataset LINCS L1000 CMAP CRISPR Knockout Consensus Signatures

aminocarboxymuconate semialdehyde decarboxylase. The neuronal excitotoxin quinolinate is an intermediate in the de novo synthesis pathway of NAD from tryptophan, and has been implicated in the pathogenesis of several neurodegenerative disorders. Quinolinate is derived from alpha-amino-beta-carboxy-muconate-epsilon-semialdehyde (ACMS). ACMSD (ACMS decarboxylase; EC 4.1.1.45) can divert ACMS to a benign catabolite and thus prevent the accumulation of quinolinate from ACMS.[supplied by OMIM, Oct 2004] (NCBI Entrez Gene Database, 130013)

Link: https://ncbi.nlm.nih.gov/gene/130013
Set type: gene perturbation
Association: gene-gene associations by differential expression of gene A following perturbation of gene B
Measurement: gene expression by L1000 assay

Increased expression (249):
LSM5, OLFM4, REG1A, MMP12, JCHAIN, GPA33, BIRC3, SLC26A3, CXCL2, IKBKE, LGALS13, CLCA1, NEDD9, TM4SF1, FABP1, LGALS4, SPINK4, RNF167, MMP9, TGFBI, SLC35A3, LY96, REG1B, CDH17, AGR2,
IL2RG, ZG16, ADAMDEC1, HEPH, CD48, CXCL13, NFKBIE, LXN, REG3A, POU2AF1, MUC2, ACP5, CKS2, MGP, DMBT1, DUOX2, RPS27L, H2AC6, AREG, AOC1, CLTB, DEFA5, LY75, GEM, CEACAM7,
MT1H, GALNT3, RPL36, MT1G, DUSP5, PFDN4, KRT20, PLN, JAG1, H1-2, GPRC5A, CD27, ATF3, TMEM158, PLOD2, FCGBP, DEFA6, PALLD, PTP4A1, RAB32, PLVAP, CCNA2, CCL21, ATP10B, GCNT3,
MAB21L2, F2RL1, SMPDL3A, UFM1, HSD11B2, TFRC, IGFBP2, WTAP, XIC, MT1HL1, CD55, SLC12A2, RPL26L1, GALC, MEP1A, CD3D, SEC23A, LBH, RPS17, EAPP, PRSS3, RAD23B, UGT2B17, ATOX1, GLS,
CHPT1, MT1F, CCN2, CEACAM5, LCN2, MUC13, CMAHP, IL18, GUCA2A, NDUFB5, KYAT3, CCL20, BCL10, COXFA4, SLC25A46, TSPAN8, TPRKB, CLEC2B, PDLIM4, CCL19, CA12, H2BC5, PPP2R3C, PMEPA1, SLC31A2,
CAPZA2, ALG5, CLIC5, CMPK1, NMU, LPAR6, OPN3, RNF6, CEACAM1, PDCD4, SPIB, NT5E, COX7A2L, ID3, KLRB1, CXCL8, NDUFB1, ZFAND1, HSPH1, SKIC8, ARHGAP15, PDZK1IP1, STK17A, ATP8A1, UPP1,
MS4A12, CNIH1, DNASE1L3, GNA11, TNFRSF17, OSBPL10, IFI27, CORO1C, GTF2H5, IL32, KRCC1, CA4, CHMP5, RARRES1, HTRA1, BTG3, NELL1, ALDOB, HINT1, MRPS33, RSL24D1, SOCS1, MMD, COX7A2, IL6ST,
RNF186, ALCAM, ATP5F1E, SULT1B1, ROBO1, ENTPD1, CRYBG1, TWF1, RRAGD, CD200, KLK1, ICOS, SPTSSA, RGS10, CYP27B1, PLA2G2A, BANK1, MDFIC, RFK, FGFBP1, FILIP1L, PIGR, EPS8L3, PLGRKT, LTB,
TMEM14B, LAMTOR3, SRGN, RAB21, COMMD8, MS4A1, UNC45A, EPB41L4B, HSPA1A, LEF1, PARM1, CD59, TM4SF20, ADAM9, MALL, CCNC, GPR171, GATA6, ATP6V0B, EIF3M, HSPB1, CR2, IL7R, SKAP2, SFRP1,
SQOR, CHAC1, HIGD1A, EVI2A, CCNI, MT2A, OSTM1, C1orf54, MCTS1, ZNF277, AKR1B10, MAD2L1, SNRPG, TNFAIP8, CD3E, IMPA1, FAM162A, CDKN1A, CYTIP, CD320, GGH, H2AC8, SORBS2, HLA-DOB

Decreased expression (249):
XPO7, CX3CR1, BEX1, SCGB2A1, CRABP2, MAP7, COLEC12, TNNT1, HOXB2, MBL2, DAPK1, MN1, TGFBR3, RET, TNFAIP6, S100A8, ANOS1, ADI1, B4GALT5, CES1, GALNT14, CNPY3, HIP1, AKR1C2, FASN,
PXDN, TCTA, NEFH, ASCL1, MLPH, RPL10, COL4A5, BCHE, ERBB3, F3, PLP1, CD9, AGAP1, CLU, SCGB2A2, S100A9, NCOA3, KRAS, APLP2, ATP1A2, RTN2, SERPINB3, MFAP3L, RPS4Y1, OBSL1,
RHOBTB3, ZIC1, TNKS, FGFR3, EEF1A2, EHD3, PSAT1, F13A1, FBP1, COL4A6, ATP2A2, LYPD3, RXRA, TUBB2A, SCGB1A1, DSP, SLC14A1, MYL1, SEC14L1, AQP3, APMAP, ZDHHC11, DKK2, CASP2, HMGN5,
APOA2, KRT7, REEP1, FAM110B, CFH, DNAJA3, NBPF10, NKX2-2, PSRC1, TRIP13, SYT17, CBS, CPD, SERPINB4, HUWE1, SNAP25, SYT1, LPCAT1, PDZK1, HS3ST1, EIF4H, CDC25B, PTPRZ1, PCYOX1, WNT5A,
SLC1A3, ETNPPL, SLIT2, KRT19, SLC2A10, HAL, TNFAIP2, TUBB4B, ACADVL, PLEKHA5, CD14, COPA, SYNE3, ANXA6, PPFIBP1, HAS2, PPL, AKR1C1, CTPS1, LY6E, DCLK1, C9, DDX39A, IMPA2, ATRN,
CYBA, SMARCA1, ACACA, SIRT3, UBA1, STIP1, DUS1L, PSCA, IRAK1, HEATR1, ANP32A, EMP3, ADAR, PRPF8, FAM107A, PMP2, NVL, BAALC, DHRS2, CDC42SE1, ENO2, PDGFRL, COPS7A, KCNN2, CKAP4,
DNMT1, ABCA6, OXTR, PLPP3, BCAT2, TWIST1, PBX3, KRT5, POGK, ADAMTS5, APOD, ZNF512B, TIMP3, HTATSF1, PCOLCE2, SGPL1, PDZD2, ATP2B4, APLP1, SIPA1L1, TXLNA, MPPED2, ABCC4, DCAF16, STON1,
MTCL1, KAZN, CRISPLD2, BCL6, AZGP1, TNFRSF1A, TNFRSF10B, MYBPC1, WASF1, CAPRIN2, CPS1, SNCA, TUSC3, MFHAS1, STAT6, CERS2, GINS1, GAS1, MEIS1, PAFAH1B1, CALML5, SRSF1, CTBP1, SRC, GPC4,
FUT9, MYH10, SOX11, PCSK1, AQP1, ADCY1, CRIP1, CP, EMX2, PRNP, GFAP, EXPH5, BPGM, AKR1B1, FAM234B, MECP2, PIEZO2, TUBB3, SALL2, KCNJ15, PTN, PLLP, MMP2, PAXIP1, CD99,
NPIPA1, ADIPOR2, KIF1B, RAPSN, SEPTIN2, NOTCH2NLA, MEIS2, SCG5, SFN, SRGAP3, VCL, DDX21, FUT1, AGT, TULP3, MLEC, TDO2, DYNC1H1, YTHDF1, SERPINI1, SELENOP, NR1D2, AKR1D1, GPR88
